Set: BRD-K84106030_-666_A375_6.0_h_10.0_um
Species: Homo sapiens
Database: Harmonizome dataset LINCS L1000 CMAP Signatures of Differentially Expressed Genes for Small Molecules
Set type: small molecule perturbation
Association: gene-small molecule associations by differential expression of gene following small molecule perturbation
Measurement: gene expression by L1000 assay

Increased expression (61):
- 1060P11.3
- ADGRG6 (adhesion G protein-coupled receptor G6)
- ARMCX1 (armadillo repeat containing X-linked 1)
- BBOX1 (gamma-butyrobetaine hydroxylase 1)
- CA2 (carbonic anhydrase 2)
- CD200 (CD200 molecule)
- CD38 (CD38 molecule)
- CD40 (CD40 molecule)
- CD93 (CD93 molecule)
- CELSR2 (cadherin EGF LAG seven-pass G-type receptor 2)
- CHI3L1 (chitinase 3 like 1)
- CREM (cAMP responsive element modulator)
- CRYAB (crystallin alpha B)
- CXCL10 (C-X-C motif chemokine ligand 10)
- CYTIP (cytohesin 1 interacting protein)
- DDIT4 (DNA damage inducible transcript 4)
- DNAJB9 (DnaJ heat shock protein family (Hsp40) member B9)
- ENPEP (glutamyl aminopeptidase)
- ESR1 (estrogen receptor 1)
- FTH1 (ferritin heavy chain 1)
- GDF15 (growth differentiation factor 15)
- GLRX (glutaredoxin)
- GREB1 (growth regulating estrogen receptor binding 1)
- GSTA1 (glutathione S-transferase alpha 1)
- H2AC6 (H2A clustered histone 6)
- HBB (hemoglobin subunit beta)
- HBD (hemoglobin subunit delta)
- HERPUD1 (homocysteine inducible ER protein with ubiquitin like domain 1)
- HSPA1A (heat shock protein family A (Hsp70) member 1A)
- ICAM2 (intercellular adhesion molecule 2)
- ID4 (inhibitor of DNA binding 4)
- IGFBP5 (insulin like growth factor binding protein 5)
- ISG20 (interferon stimulated exonuclease gene 20)
- LYZ (lysozyme)
- MAN1A1 (mannosidase alpha class 1A member 1)
- MAOB (monoamine oxidase B)
- MAP7 (microtubule associated protein 7)
- MAPT (microtubule associated protein tau)
- MCAM (melanoma cell adhesion molecule)
- MEF2C (myocyte enhancer factor 2C)
- MEST (mesoderm specific transcript)
- MMP12 (matrix metallopeptidase 12)
- MPO (myeloperoxidase)
- NAT8 (N-acetyltransferase 8 (putative))
- NEB (nebulin)
- NEU1 (neuraminidase 1)
- PCK2 (phosphoenolpyruvate carboxykinase 2, mitochondrial)
- PDE4B (phosphodiesterase 4B)
- PDZK1 (PDZ domain containing 1)
- PECAM1 (platelet and endothelial cell adhesion molecule 1)
- PLIN2 (perilipin 2)
- PTGER4 (prostaglandin E receptor 4)
- PTPRC (protein tyrosine phosphatase receptor type C)
- S100P (S100 calcium binding protein P)
- SERPINA1 (serpin family A member 1)
- SLC17A3 (solute carrier family 17 member 3)
- SRGN (serglycin)
- STC2 (stanniocalcin 2)
- TFF1 (trefoil factor 1)
- TNFRSF17 (TNF receptor superfamily member 17)
- XBP1 (X-box binding protein 1)

Decreased expression (18):
- ADD3 (adducin 3)
- ALDH1A3 (aldehyde dehydrogenase 1 family member A3)
- ATP1B1 (ATPase Na+/K+ transporting subunit beta 1)
- BACE2 (beta-secretase 2)
- CHCHD7 (coiled-coil-helix-coiled-coil-helix domain containing 7)
- EGFR (epidermal growth factor receptor)
- ELK3 (ETS transcription factor ELK3)
- FAP (fibroblast activation protein alpha)
- FAR2 (fatty acyl-CoA reductase 2)
- FOLR1 (folate receptor alpha)
- ISLR (immunoglobulin superfamily containing leucine rich repeat)
- KCTD12 (potassium channel tetramerization domain containing 12)
- PCOLCE (procollagen C-endopeptidase enhancer)
- SELENOP (selenoprotein P)
- SPRY2 (sprouty RTK signaling antagonist 2)
- SRPX (sushi repeat containing protein X-linked)
- TFAP2B (transcription factor AP-2 beta)
- TNFRSF21 (TNF receptor superfamily member 21)
